Gene list: CRCGN011_HEPG2_24H:C17
Species: Homo sapiens
Database: Harmonizome dataset Carcinogenome Chemical Perturbation Carcinogenicity Signatures
Description: maleic hydrazide 2.49 um perturbation at 24 h in HEPG2 (Carcinogenome)
Set type: small molecule perturbation
Association: gene-small molecule perturbation associations by differential expression of gene following small molecule perturbation
Measurement: gene expression by L1000 assay

Increased expression (132):
PTGS2 GSTZ1 BACE2 ADGRE5 STIMATE NOTCH1 STK10 UBQLN2 ADRB2 PTPN6 AMDHD2 E2F2 CHMP6 LCN2 HERC6 HDGFL3 DYNLT3 VAV3 GPER1 GFOD1 SLC35A1 KCNK1 SSBP2 RXYLT1 SOCS2
CSK CGRRF1 CYCS OXCT1 CAPN1 KIF5C UBE2A GATA3 P4HTM PLSCR3 SERPINE1 CCNF CHN1 SRBD1 PARP1 TRAPPC13 DYRK3 MEST GALE SERPINB1 CRCT1 PPP4R3B CDPF1 PIH1D1 NAP1L2
PYGM RAB31 THAP11 IFT70A VPS26A LRRC42 JADE2 S100A2 COQ3 NME7 ZNF415 PJA1 AP4M1 SPOUT1 MCM9 NECTIN4 ABHD4 TREM1 NFE2 ZNF165 RIPPLY2-CYB5R4 SIRT3 TTI2 GZMH SLC25A14
METTL4 DVL2 GTF2E2 CDH10 PEX2 IL1A JADE3 NEK4 BRINP3 FASTKD5 MYOT TNNT1 EHD3 PRH1 KLRC3 LCN1 P2RX7 EHBP1L1 RFNG WDR19 TNFSF12-TNFSF13 KRT14 RAD51B ELP4 CYB561
ZBED2 S100A8 FIRRM DNM3 INSIG1 ILF2 KISS1 TMEM74B ODF2 RAB26 CDA ANKEF1 EDC4 ANKRD10 PRKAA1 CHAD KRT5 FBXO3 DEPDC5 ZSCAN18 MANEA RHOH MYBBP1A MED21 MYH2
DNAJC12 PTH2R NKX2-2 EDNRA GMFB SERF1A WRN

Decreased expression (127):
- IARS2 (isoleucyl-tRNA synthetase 2, mitochondrial)
- CCNB2 (cyclin B2)
- KDM3A (lysine demethylase 3A)
- C2CD5 (C2 calcium dependent domain containing 5)
- TRIB3 (tribbles pseudokinase 3)
- CCDC86 (coiled-coil domain containing 86)
- GDF15 (growth differentiation factor 15)
- ADI1 (acireductone dioxygenase 1)
- YTHDF1 (YTH N6-methyladenosine RNA binding protein F1)
- TARBP1 (tRNA guanosine 2 -O-methyltransferase TARBP1)
- CASP7 (caspase 7)
- ZDHHC6 (zDHHC palmitoyltransferase 6)
- PCNA (proliferating cell nuclear antigen)
- EPB41L2 (erythrocyte membrane protein band 4.1 like 2)
- DNAJA3 (DnaJ heat shock protein family (Hsp40) member A3)
- FBXL12 (F-box and leucine rich repeat protein 12)
- DERA (deoxyribose-phosphate aldolase)
- ITFG1 (integrin alpha FG-GAP repeat containing 1)
- TNFRSF21 (TNF receptor superfamily member 21)
- RGS2 (regulator of G protein signaling 2)
- PCCB (propionyl-CoA carboxylase subunit beta)
- VPS28 (VPS28 subunit of ESCRT-I)
- LSM5 (LSM5 homolog, U6 small nuclear RNA and mRNA degradation associated)
- ITGB1BP1 (integrin subunit beta 1 binding protein 1)
- CHMP4B (charged multivesicular body protein 4B)
- TCTN1 (tectonic family member 1)
- ARID5B (AT-rich interaction domain 5B)
- RPS5 (ribosomal protein S5)
- TLCD3A (TLC domain containing 3A)
- ZW10 (zw10 kinetochore protein)
- GNAS (GNAS complex locus)
- FCHO1 (FCH and mu domain containing endocytic adaptor 1)
- RPS27 (ribosomal protein S27)
- RPLP1 (ribosomal protein lateral stalk subunit P1)
- DPH2 (diphthamide biosynthesis 2)
- SYNGR3 (synaptogyrin 3)
- ADAM9 (ADAM metallopeptidase domain 9)
- ACAA1 (acetyl-CoA acyltransferase 1)
- SLC35F2 (solute carrier family 35 member F2)
- RPL4 (ribosomal protein L4)
- RFC2 (replication factor C subunit 2)
- MZT2B (mitotic spindle organizing protein 2B)
- OXA1L (OXA1L mitochondrial inner membrane insertase)
- RNF167 (ring finger protein 167)
- TCFL5 (transcription factor like 5)
- NRIP1 (nuclear receptor interacting protein 1)
- SHPK (sedoheptulokinase)
- RPL37 (ribosomal protein L37)
- LOC107986346 (mitochondrial import receptor subunit TOM7 homolog)
- EXT1 (exostosin glycosyltransferase 1)
- CCNL2 (cyclin L2)
- RPL36 (ribosomal protein L36)
- DDOST (dolichyl-diphosphooligosaccharide--protein glycosyltransferase non-catalytic subunit)
- NPIPB5 (nuclear pore complex interacting protein family member B5)
- ZNF512B (zinc finger protein 512B)
- FLCN (folliculin)
- RPS12 (ribosomal protein S12)
- RPL12 (ribosomal protein L12)
- MRPL46 (mitochondrial ribosomal protein L46)
- RPL29 (ribosomal protein L29)
- RPS8 (ribosomal protein S8)
- VDAC1 (voltage dependent anion channel 1)
- RPS13 (ribosomal protein S13)
- CNIH4 (cornichon family member 4)
- TBCA (tubulin folding cofactor A)
- RPL7A (ribosomal protein L7a)
- TMCC2 (transmembrane and coiled-coil domain family 2)
- NSMAF (neutral sphingomyelinase activation associated factor)
- RPL27 (ribosomal protein L27)
- WDR12 (WD repeat domain 12)
- RPS17 (ribosomal protein S17)
- MZT2A (mitotic spindle organizing protein 2A)
- RPL32 (ribosomal protein L32)
- RPS7 (ribosomal protein S7)
- PECR (peroxisomal trans-2-enoyl-CoA reductase)
- MAP1LC3C (microtubule associated protein 1 light chain 3 gamma)
- HS3ST3A1 (heparan sulfate-glucosamine 3-sulfotransferase 3A1)
- ATG4B (autophagy related 4B cysteine peptidase)
- BFAR (bifunctional apoptosis regulator)
- PDIA3 (protein disulfide isomerase family A member 3)
- RPS19 (ribosomal protein S19)
- RPS11 (ribosomal protein S11)
- BCL7B (BAF chromatin remodeling complex subunit BCL7B)
- RPL23A (ribosomal protein L23a)
- NDUFC1 (NADH:ubiquinone oxidoreductase subunit C1)
- RPS18 (ribosomal protein S18)
- NDUFAB1 (NADH:ubiquinone oxidoreductase subunit AB1)
- RPS15 (ribosomal protein S15)
- RPL3 (ribosomal protein L3)
- ACTG1 (actin gamma 1)
- ZCCHC8 (zinc finger CCHC-type containing 8)
- CHIC2 (cysteine rich hydrophobic domain 2)
- TENM1 (teneurin transmembrane protein 1)
- RPL27A (ribosomal protein L27a)
- RHEB (Ras homolog, mTORC1 binding)
- PTPRE (protein tyrosine phosphatase receptor type E)
- UBC (ubiquitin C)
- SALL1 (spalt like transcription factor 1)
- CHCHD3 (coiled-coil-helix-coiled-coil-helix domain containing 3)
- EIF2D (eukaryotic translation initiation factor 2D)
- ROM1 (retinal outer segment membrane protein 1)
- E2F6 (E2F transcription factor 6)
- RPLP0 (ribosomal protein lateral stalk subunit P0)
- BDH1 (3-hydroxybutyrate dehydrogenase 1)
- RPL13A (ribosomal protein L13a)
- RPS2 (ribosomal protein S2)
- SNRPE (small nuclear ribonucleoprotein polypeptide E)
- RPL41 (ribosomal protein L41)
- RPL11 (ribosomal protein L11)
- RPL7 (ribosomal protein L7)
- PTPRM (protein tyrosine phosphatase receptor type M)
- RTF2 (replication termination factor 2)
- URGCP (upregulator of cell proliferation)
- RPS29 (ribosomal protein S29)
- CPLX3 (complexin 3)
- EIF3L (eukaryotic translation initiation factor 3 subunit L)
- RPL18A (ribosomal protein L18a)
- KCTD7 (potassium channel tetramerization domain containing 7)
- NFU1 (NFU1 iron-sulfur cluster scaffold)
- RPS16 (ribosomal protein S16)
- RPL38 (ribosomal protein L38)
- RPS15A (ribosomal protein S15a)
- CD1C (CD1c molecule)
- SCN9A (sodium voltage-gated channel alpha subunit 9)
- TPT1 (tumor protein, translationally-controlled 1)
- UGT2A3 (UDP glucuronosyltransferase family 2 member A3)
- CA5A (carbonic anhydrase 5A)
